Organism: Homo sapiens
Source: Enrichr library Drug Perturbations from GEO
Set type: genes differentially expressed after treatment with a drug or compound
Resource: http://www.ncbi.nlm.nih.gov/geo/

Up-regulated or higher (327):
ABTB2 ACER2 ACSS3 ACVRL1 ADAMTS12 ADAMTS5 ADARB1 ADGRF1 ADHFE1 ALDH1L2 ALOX5AP AMPD3 ANGPTL2 ANKRA2 ANKRD1 ANKRD29 APOBEC3C APOBEC3H AREG ARHGEF2 ARID5B ARRDC3 ASS1 ATP6V0A4 BCL2L1
BDKRB1 BIRC3 BLOC1S2 BMP4 BTG1 BTG2 C1orf116 C1RL C22orf46P C3 C4BPB CALCOCO1 CALCRL CARD16 CASK CBLB CCDC148 CCDC51 CCND2 CD163L1 CD274 CD46 CD70 CD82 CDCP1
CDKN1A CDR1 CES2 CES4A CFP CHST2 CITED2 CLDN1 CLDN7 CLSTN3 CNIH3 COL1A1 COL4A5 CPA4 CRYAB CSF1 CSMD3 CSPG4 CXCL8 CXCR4 CYFIP2 CYP4F11 DCBLD2 DCLK1 DCP1B
DDB2 DDIT3 DDIT4L DGKA DNAI3 DRAM1 DSC3 DUSP5 DYSF EBI3 EDA2R EFNB1 EHD3 EML2 EPAS1 F3 FABP3 FABP4 FADS3 FAS FBXO32 FBXW7 FDXR FERMT3 FEZ1
FGFBP1 FHL2 FLG FOXL1 FRMD5 FST FUCA1 GABARAPL1 GALNT15 GALNT5 GAS6 GDF15 GMFG GPC1 GPR132 GPR87 GPRC5B GRAMD2B GRINA GSN HBEGF HOXB5 HSD11B1 HSD17B14 HSD17B2
ICAM1 ICAM2 IER3 IFI30 IGFBP5 IGFBP6 IGFBP7 IL1B IL24 IL7R INPP5D IRAK2 ISCU ITGA10 ITGA2 ITGB4 ITGB8 ITM2C JPH2 JUNB KCNJ2 KCNN4 KDM5B KIAA1217 KISS1
KITLG KRT80 KRT81 KRTAP2-3 LACC1 LAMA5 LAMB2 LAMP3 LAPTM5 LDOC1 LINC00518 LINC01152 LIPH LIPK LOX LOXL4 LPXN LRATD2 LRP1 LRRC17 LRRN4CL LURAP1L MAMDC2 MAP2 MDM2
MFGE8 MKNK2 MMP14 MOB3A MPZL2 MR1 MSLN MTSS1 MXD4 MYH16 MYLK NCF2 NDRG1 NEDD9 NID2 NLRP10 NOG NREP NTSR1 NUPR1 OR52K3P ORAI3 OSBPL3 OXTR PAG1
PCAT4 PCNX2 PDLIM1 PFN4 PGPEP1 PHLDA3 PHLDB1 PIK3IP1 PLAAT4 PLAT PLCD3 PLD3 PLXNB2 PNRC1 PPM1D PPME1 PRAG1 PRSS40A PSG1 PSG4 PSG5 PSG7 PSTPIP2 PTCHD4 PTPN22
PTX3 PWAR6 PXDN RBMY2EP REEP6 RELB RETSAT RGS4 RGS5 RHBDF2 RINL RNF19B RRAD RRM2B S100A2 S100A3 S100A4 SAA1 SAA2 SAA4 SAT1 SCN2A SDC2 SEMA3B SEMA3F
SERINC2 SERPINB5 SERPINB7 SERPINE2 SERPINF1 SERPINH1 SESN1 SESN3 SH2D2A SHROOM3 SIRPG SLAMF7 SLC12A8 SLC16A12 SLC16A6 SLC22A15 SLC2A3 SLC9A1 SLCO1A2 SMIM14 SMOC1 SNORD116-14 SNORD116-15 SNORD116-19 SNORD116-20
SNORD116-21 SNORD116-28 SPATA18 SQSTM1 STAT4 STC1 STING1 STOM STYXL1 SULF2 SULT1C2 SUSD6 SYNE3 TAP1 TCEA3 TCP11L2 TENM2 TEP1 TGFA TGFB2 TGFBI THSD1 TLR4 TM4SF19 TM7SF2
TMEM40 TNFRSF11B TNFSF15 TNFSF4 TOB1 TP53INP1 TP53INP2 TPCN1 TRAF3IP2 TRAPPC6A TRIM55 TRIM8 TRIML2 TSPAN1 TSTD1 TXNIP UBA7 UCA1 UCP2 USP44 VEGFA WARS1 WIPI1 XPC ZFYVE1
ZHX2 ZNF581

Down-regulated or lower (273):
AADAT, ABCG2, ABHD3, ALG14, ALX1, ANAPC10, ANP32E, ARHGAP11A, ASRGL1, ATAD5, B3GNT5, BLM, BMAL2, BRCA1, C5orf34, CA2, CALML4, CCDC138, CCNE2, CCNF, CDC25A, CDC45, CDC6, CDC7, CDCA3,
CDCA7, CDK17, CDKN2C, CENPK, CEP135, CEP152, CEP78, CEP83, CHAC2, CHAF1B, CHEK1, CHRNA5, CIP2A, CKAP2L, CLSPN, COQ3, CXCL16, DEPDC1B, DHFR, DIS3L, DLEU2, DNA2, DPY19L2P2, DSCC1, DTL,
DUT, E2F8, ELOVL2, ESCO2, ESPL1, EXO1, EXOSC8, EZH2, FAM111B, FAM81A, FANCM, FASTKD3, FEN1, FHIT, FIRRM, FJX1, FREM2, GABPB1, GAS5, GINS1, GINS2, GMNN, GPD2, H1-1, H1-2,
H1-3, H1-4, H1-5, H2AC12, H2AC13, H2AC14, H2AC15, H2AC16, H2AC17, H2AC18, H2AC20, H2AC21, H2AC25, H2AC4, H2AC7, H2AC8, H2BC10, H2BC11, H2BC12, H2BC12L, H2BC13, H2BC14, H2BC17, H2BC20P, H2BC3,
H2BC4, H2BC7, H2BC8, H2BC9, H2BP1, H3C1, H3C10, H3C11, H3C12, H3C13, H3C2, H3C3, H3C7, H3C8, H4C1, H4C12, H4C13, H4C15, H4C2, H4C3, H4C4, H4C8, HAUS2, HELLS, HSP90AA6P,
HSPA14, IFT56, ISOC1, JPH1, KIF11, KIF15, KNL1, KNTC1, LGALS9, LIN9, LMNB1, LOC100506990, LOC1720, LRP8, LRRC34, LRRCC1, LRRIQ1, MAP2K6, MCM10, MCM2, MCM3, MCM4, MCM5, MCM6, MCM7,
MCUB, MGST1, MIR155HG, MIR15B, MIR19B1, MIR29A, MIS18BP1, MKI67, MMS22L, MND1, MNS1, MPHOSPH6, MSH2, MSH6, MTERF3, MTFR2, NAF1, NCAPH, NDC80, NDUFAF4, OR13H1, OR2B6, ORC1, ORC6, PARP2,
PARPBP, PAXIP1, PBK, PCDH18, PCOLCE2, PHOSPHO2, PIGW, PLA2G4A, PLK4, POLA1, POLD3, POLE2, POLR3B, PRIM1, PRKAR2B, PRKG1, PRMT3, PTN, RAD51, RAD51AP1, RAVER2, RBBP8, RBL1, RFC4, RFC5,
RMI1, RNU5D-1, RPEL1, RRM2, RTN4IP1, RUMY1, RUMY4, SACK1B, SAXO6, SCFD2, SERTAD4, SH3BGRL, SHISA3, SHLD2, SKA1, SLC16A7, SLC7A2, SMC2, SNAPC1, SNHG1, SNORA1, SNORA4, SNORA6, SNORA61, SNORA75,
SNORD102, SNORD14E, SNORD20, SNORD22, SNORD25, SNORD26, SNORD27, SNORD29, SNORD30, SNORD36B, SNORD50B, SNORD52, SNORD75, SNORD77, SNORD79, SNORD80, SNORD82, SNRPD1, SPAG1, SPC25, SSBP2, ST6GALNAC3, STAG1, STEAP1, SYT14,
TAF5, TCF19, TEX30, THOC1, TIMM21, TIPIN, TSEN2, TUBGCP5, UBR7, ULBP3, UNG, USP1, USP16, VEPH1, WDR17, WDR76, WEE1, XRCC2, XYLB, ZNF300, ZNF367, ZNF737, ZWINT

Set: cisplatin DB00515 human GSE47856 sample 3143
Study: GSE47856
